Gene set: BRD-K19857788
Species: Homo sapiens
Database: Harmonizome dataset LINCS L1000 CMAP Chemical Perturbation Consensus Signatures
Set type: small molecule perturbation
Association: gene-small molecule associations by differential expression of gene following small molecule perturbation
Measurement: gene expression by L1000 assay

Increased expression (5):
TUBB6, PSIP1, TNRC6B, DYNC2H1, CDC25B

Decreased expression (5):
SNAP25 PPP1R13B TIMM9 DGLUCY DNAJA3
